Organism: Homo sapiens
Source: Harmonizome dataset GEO Signatures of Differentially Expressed Genes for Kinase Perturbations
Set type: kinase perturbation
Association: gene-kinase associations by differential expression of gene following perturbation of kinase
Measurement: gene expression by microarray

Increased expression (300):
ERBB3, EPHB2, FARP1, MEAF6, FEZ1, CKAP4, PARP3, PPP6C, RAB22A, TGFBI, PCMT1, ELF2, USH2A, USP11, ARL4D, DDX46, CALML4, RAB5IF, GNA11, TNFSF11, KCNAB3, SUGP2, CD40, SEC23IP, PLOD3,
KCTD2, UBE2N, IQCK, BIN3, ACADL, FMR1, VNN1, ID4, SLC35A2, NDUFC1, SLC11A2, SYTL2, CAMLG, SH2B2, CHPF2, DCTN6, CDK2AP1, QSOX1, TSKU, CHST3, CDH11, SUMO3, SEC11A, ZNF185, DNMT3B,
PLSCR1, TBC1D9, AGMAT, CEMIP2, ITGB1, PPP2CA, ITGA1, CYBB, IFNGR2, LCK, LRP10, MR1, IFI16, TNFRSF8, SMCP, CLXN, ACO2, RFPL3, BTN2A3P, HIF3A, DHRS9, SDC1, RPL13P5, CD1C, NLGN4Y,
PCSK7, APH1B, DCTN5, CCL8, TNFAIP1, SAMSN1, TMEM8B, SEC13, DCSTAMP, PTPN7, PNOC, DLG3, ZNF423, ZNF212, ANO3, BIRC3, ADGRG1, HYI, C1RL, MED7, BCL9, GPR161, NRGN, DNASE1L1, CHIA,
VPS53, SMYD2, WT1-AS, TGFBRAP1, RBMS2, SLCO2A1, CREM, KREMEN2, IGF1R, CMAHP, CEP15, GLOD4, UFSP2, GDF5, DDAH2, TNMD, ATP6V1D, FERMT1, ECHDC1, BHMT2, GALNT1, ICAM1, UGT2A3, MPHOSPH8, ANKRD6,
GKN1, ZNF292, ETNPPL, IQCE, GPN1, LPAR2, SLC18A2, PTK7, CDK19, BRD3, NXF1, TBCCD1, LRP1B, TMCO1, UMPS, GCC2, CYP7B1, PHF10, CES1, ABCA1, NNMT, SNX3, PLEKHF1, ZNF224, BHLHE41,
SRD5A1, NDE1, RPL23A, PLA2G10, BRD3OS, BDKRB1, DPPA4, SVIL, RAC1, MYLIP, PLAUR, TM9SF1, LDB3, CARTPT, CRBN, RCHY1, ZC3H12A, COCH, ACP2, STAP1, GOLGA1, MMP12, ARL5A, PLPP3, ERO1B,
SCN11A, ANG, MAPK13, ENPP1, HOXB7, VAMP7, GRP, COL3A1, CLDN10, SLC25A4, PTHLH, ENPP3, FLRT2, GOT1, TNR, STX7, CYP2A6, RTN2, MOBP, AK1, SLC16A1, PDZD2, PCDH11Y, ACTL7A, FAM110D,
ELF5, CLCA2, GCLM, SLC25A20, IL1R1, RRAD, UNG, MFAP3, CREBL2, BCAP29, SRR, DESI1, ALPP, STRADA, UBE2NL, MFSD12, AVP, TCFL5, DHX8, SENP7, DENND4A, TYK2, LYL1, TSHB, RAB33A,
SIGLEC1, IGSF3, CYP4F3, NDUFA5, LMBR1L, CYLD, DGUOK, TMC6, LANCL1, LAPTM5, TRNAU1AP, GUCY2C, MYBL2, ICAM4, KPNA1, BFSP1, DCUN1D1, CBLN1, PIGP, CELSR3, OR10J1, FRYL, RENBP, CYTIP, GPNMB,
DTNA, PFKFB1, VTI1B, NUDT9, CHN1, SP110, RDH11, CHP2, PRDM14, ADAM5, TMEM70, LGI1, SAP30L-AS1, SAP18, DCTPP1, NUP62CL, KLHL41, NPLOC4, PPP2R3A, SERPINB9, SLC39A1, PITPNM3, ATOSB, BICC1, LIPC,
FGD1, FN3KRP, JAK2, SORCS3, WWP1, NFE2L3, RAI1, EED, MTF2, CACNB1, FAH, RRP8, FSHB, PAQR6, PLAA, PLA2G7, ATP1B3, ADPGK, ING4, CLUL1, CASD1, ECM1, SLC16A8, PLEKHM1, CD24

Decreased expression (300):
B4GALT4, RBBP5, RND1, HIPK2, NPR1, ADAM10, ARPP19, CTSF, FHL5, RPL23AP53, ROCK2, GTPBP6, CSPP1, GTPBP8, SLC43A1, SERPINE2, G3BP1, GNAI3, SLC1A6, IGLL1, PPA1, CCT6A, FBRS, SUB1, SMC6,
RBM42, NDUFA13, TAFAZZIN, ATIC, FKBP10, SLC6A8, CUL9, ANP32B, MIIP, PSKH1, GLO1, SPRED2, ALS2CL, CBFB, DLGAP4, ADSS2, CHMP2B, ATP6AP2, ATN1, BACH1, R3HCC1, COL1A1, SYNJ2, TTPAL, PEX10,
RPS6KB1, PADI1, PDGFB, PATJ, ALDH3B2, STAT5B, TRPM8, PAK4, NCAPH2, KPNA6, VEZT, ATP1B4, CHRNE, NAP1L4, RTN4, HMGN1, PREPL, HNRNPA0, NME6, COL6A2, ELK4, H6PD, ADAM18, PKP4, S1PR2,
SRPRA, NOLC1, HTR6, IKZF5, DLK2, PRDM2, MPPED1, TRAPPC6A, ADSL, NECAP1, SP3P, MTERF1, STOM, HR, MTMR10, KNOP1, ZCCHC14, TSR3, CARS2, DOP1B, HUWE1, ARID3A, SEMA3D, MUC3A, ELL2,
PTGES3, ATP11A, TADA3, BLMH, QSER1, TBK1, PDHX, PLEKHA5, DDX51, SYNPO2L, PVT1, MARCO, POU2F1, H4C1, ACTR1B, ADCY6, ASIC2, CYP2D6, WIZ, BCL2L1, RAN, DMC1, PRRG2, H3C3, HIPK3,
MYBPH, CDK5RAP3, ACAP1, PLVAP, PNMA3, HCRT, STAB1, SPDEF, NFASC, WEE1, IRF5, CD8B, IRGQ, FZD5, CZIB, HGD, GLP2R, GRM3, PRKAG1, NPAS1, ATP5F1B, PNISR, RBP3, CPNE7, ADAP2,
AKAP9, COASY, PTP4A3, DTX2P1-UPK3BP1-PMS2P11, CDCA4, PHF20, RPS4X, CADM1, KCNC2, ZNF814, ADPRH, SRC, PINK1, CCND2, SKIC2, RAX, ZWINT, FGD6, TBC1D10B, RARG, H2BC13, E2F1, DDX18, IL17RC, SCARB1,
NR2E3, ELL, CLTB, BTF3, USP22, ATF6B, KRT37, PRDM8, INE1, CDKL5, ITGB7, STOML2, CCNE2, KIAA0408, DNAAF1, CSF3R, PPCS, DMP1, FN1, PTGER3, TADA2A, SGMS1, MS4A4A, POM121L2, PMP2,
CWH43, PKD1, CYSLTR1, SLC3A1, BPIFA1, ARSA, KIAA1661, ALX3, YIPF2, MYLK3, TRMT61A, GJB1, AKAP13, GABRA6, GRAMD4, ACVR2B-AS1, BCAS3, MOG, SLC24A1, USP6NL, COL5A2, CPM, KLHL12, LSM4, SLURP1,
RIT2, CRYZL1, ZNF250, ABCD1, VGLL4, LIG4, ADRA1A, KIAA0319L, RASAL2, CACNA1D, PLEKHG3, CACFD1, RAB9BP1, OSGEP, NTN1, DTX3, RPS19, CTF1, AIRE, MED20, MKNK2, CBX6, POU5F1P3, GPR37, FGG,
PGAM2, MFGE8, CRH, GSTZ1, ZBTB32, HPCA, HDAC11, NT5DC3, PCSK1N, TIMM50, SIGLEC7, DKKL1, STAMBPL1, CXADR, ABL2, C12orf43, CRTC1, LILRB1, TUT1, BRSK2, MYL10, GRM8, EVC, GIGYF2, S100G,
PPIEL, PAFAH1B1, PDGFA, IFNA7, CAMP, HDLBP, CD2AP, SOX18, HIP1R, INSRR, USP7, CEP152, GRHL2, ZBTB16, SMPD1, CAPN9, TRIM15, GRK2, PSMD4, INSR, GAMT, CCDC9, PDE9A, UBE2D2, RAB36

Gene set: TBK1_knockdown_53_GSE17643
Study: GSE17643
Link: http://www.ncbi.nlm.nih.gov/geo/query/acc.cgi?acc=GSE17643
